# TRPS1

Organism: Homo sapiens
Source: CM4AI KOLF21J CRISPRi Gene Perturbation Atlas, Harmonizome

Up-regulated genes (251):
SLC22A9, CBLN3, OR2AJ1, GSTA2, HS3ST1, THOC5, PAX3, GRAPL, GJC2, MDH1B, SPATA25, ACTG2, CCT4, TNNI1, DCN, CA1, PKP1, APBB3, NT5DC4, HCK, MUC20, CD28, ZNF98, DNAJC22, H3C3,
OXER1, SPATA31C2, ENKUR, RAMP1, TMEM132C, TOR4A, NRAP, TMEM9B, TMEM217, HFE, EDN3, KCNQ5, IRX3, PHF21A, SOWAHB, SPMAP1, NIPSNAP3B, OR10G3, TUBAL3, CCDC27, DYDC1, NECTIN1, ADGRF5, B3GALT2, EPHB3,
NYNRIN, TMCO2, ADAM12, BHLHE22, OVCH2, ACIN1, AADACL4, LRMDA, ELMO1, LRRN4, ALKBH3, ZNF473, UNC45B, LVRN, KIF1B, MAP3K7CL, CTNNA2, NECTIN4, TTR, VCX3A, SLC7A4, MAEL, ZNF311, OR6C68, XKRX,
TMIE, POU4F1, ZNF441, PRSS38, TAS2R5, PDE1B, TAF7L, NAT16, NOP53, PASD1, SLC32A1, PA2G4, DUOXA1, B4GALNT1, PTPRH, OVOL1, TMEM86A, CABCOCO1, XIAP, CEMP1, EGR2, RAMP2, MIMS2, ICAM3, MMP19,
LY6H, HAVCR2, FMR1NB, PHPT1, NME5, TNFRSF13B, MT1M, CAMK2A, FAM110B, IL7R, SPATA22, ZNF519, ENC1, TAS2R42, SPX, MFSD6L, SLC35G5, SLC22A24, ROPN1L, TTLL2, MELTF, CFAP99, IL6, DLEC1, OR2AG2,
OR3A3, CTSF, NCF2, ZCCHC12, NTRK2, SERPINB7, ELFN2, SORBS2, PCDHGB5, MYO1A, ALLC, ZSCAN5B, PBX4, HMGB4, SLC25A45, OLIG1, PEX19, CD244, FRMD7, LPAR2, LPO, MUCL3, DNAH2, TNR, YIPF7,
C9orf78, PCDH12, AAAS, LRRC56, PAPOLB, GSTT2, PLA2G2C, BCL2A1, CAPSL, SMIM38, MAPK11, S100G, CLXN, VSTM2L, CPT1A, GATA4, ADRA1A, PROZ, ZNF438, STX12, CALHM1, HHATL, CD1D, MAP1LC3B, VSNL1,
GDF7, TPSD1, R3HDML, EFNB2, ALOX15, TTC3, KRT72, AWAT1, CLRN2, CYGB, OSR1, CRYGS, PCDHGA8, LTB4R2, PRSS41, SPRN, CFAP107, GRM2, CTAGE9, TMPRSS11A, REELD1, MYF5, XCL1, SLC2A11, PWP2,
SLC25A26, NRSN1, OR4D9, PPP1R3G, SLC25A34, C1orf141, RHPN2, TMEM275, CTXN2, MSX2, FBXO22, CD86, UBTF, NCOR2, TBC1D28, ALOX12, ANKRD31, PI16, DPP3, FKBP4, MEP1B, RAB9A, PPP2R2C, LAMP3, FCRLB,
CHPF, APBB1, MICU1, UBE2G2, FILIP1, PLPPR5, DHRS7C, CFAP44, ABCB11, LITAFD, GPRC5D, KLHL41, KLRK1, HTR4, CDC20B, MORC2, VIT, GSTT2B, A1CF, SUMO1, CSAG3, NPAP1, GOLGA8H, HLX, CKM,
IL17D
